# Trac-Looping Measures Structure Accessibility GSE87254 1

Organism: Homo sapiens
Source: Enrichr library RNAseq Automatic GEO Signatures Human
Set type: genes differentially expressed between conditions of a GEO RNA-seq study

Up-regulated or higher (250):
TRERF1, PARP8, C1orf162, TXNIP, IL7R, CACNA1I, CH17-472G23.4, CTC1, TLE4, HERC3, AHNAK, CCNDBP1, UTRN, LAPTM5, ARL4C, MAN1C1, SKP1, FGD3, IQCN, AMY2B, CALCOCO1, MAP3K3, PAG1, C16orf54, TC2N,
BTG1, ADD3, DPYD, SHISAL2A, STK10, BICRAL, AHSA2P, ARHGEF6, TRANK1, MICAL1, TMC6, PARVG, MEGF6, DOCK11, LNPEP, SERINC5, CLEC2B, LIMD2, GPSM3, PACSIN1, CD37, PGGHG, DGKD, PCMTD2, PACS1,
IL11RA, CDC25B, ZNF815P, MGAT4A, PNRC1, SYNE2, TCEA3, PLCL1, XYLT1, PHF1, CD96, SLCO3A1, ARHGAP15, BCL9L, TSPAN32, FAM117A, MAP3K1, JUN, SLFN5, RBL2, SEC31B, YPEL3, KLF7, GRAPL, GCNT4,
TENM1, STMN3, ITPKB, VIM, ARHGAP45, SORL1, ARHGEF11, KDM3A, PYHIN1, EVL, RNASET2, ZNF890P, RIPOR2, DISC1, TLDC2, TRABD2A, TMEM71, ITGA6, CAPN2, CNN2, SCML4, SLC5A10, ATOSA, PIK3R5, GAL3ST4,
MBD5, CSGALNACT1, SBK1, GPRASP1, SLFN13, PLAAT4, SYTL1, LRRC37A4P, ATXN7, CLSTN1, ALS2CL, KLHL24, AAK1, FAM111A, AP000769.1, PPP2R5C, VSIG1, KLHL3, ZNF862, AKNA, GRAP2, MARCHF8, BTN3A1, CASP10, CNOT6L,
FCMR, ERP27, RASGRP2, FAM231D, EVI2B, TMC8, DPEP2, CD52, ZC3H6, FYB1, SYNE1, SAMD3, PRKACB, TSPAN14, SLC44A2, ZMAT1, INPP5D, AL078584.1, MAL, MPP7, ZNF652, TCP11L2, RAB37, KLF12, HERPUD2,
YPEL2, INPP4A, UCP2, BNIP3L, CCDC88C, NR3C2, EPHX1, SNRK, SPN, ERN1, SELPLG, BBS2, GOLGA7B, FHIT, STK38, TCF7, WNT10B, LENG8, NLRC3, DNAH1, GIMAP4, PDE7A, SYTL2, ZBTB20, ITM2B,
PTPN4, PIK3IP1, CAMK4, GLIPR1, ATM, PDCD4, GLG1, ZNF831, TRAF3IP3, PCED1A, LY9, PDE3B, RAP1GAP2, MXD4, HEBP2, CYTH4, ARRDC3, TSPAN18, KLF3, LDLRAP1, NRBP2, AQP3, PLCG1, CDKN1B, BLTP1,
FBXO3, ADA2, ATXN7L1, PPP1R3E, BTN3A3, CCDC141, PRMT2, GIMAP1, TXK, TNNT3, TNRC6B, EPHA4, UBE2H, OBSCN, GALT, SPOCK2, TPM2, PBXIP1, OGA, DGKA, TRAT1, ACAP1, ABCA7, THEMIS, TTN,
VAMP2, MYADM, ZFP36L2, FLI1, RASA3, IL10RA, GSTM2, NLRP1, RESF1, GPA33, NOL4L, EMB, ARHGEF3, TMEM63A, SUN2, ANKRD44, ARHGEF1, CDC14A, SLC2A4RG, P2RY8, BIN2, TNIK, CD247, LDLRAD4, HACD4

Down-regulated or lower (250):
AARS1, ABCE1, ABCF1, ABCF2, AGO2, AHSA1, API5, ATIC, ATP13A3, ATP1B3, ATP2A2, ATP5F1B, B4GALT5, BOP1, CALR, CANX, CAPN15, CAPRIN1, CBX6, CCDC47, CCDC86, CCND2, CCT2, CCT3, CCT4,
CCT5, CCT6A, CCT7, CCT8, CDC123, CHORDC1, CLTC, CLUH, CSF1, CTD-2369P2.12, CTLA4, CYCS, DDX21, DESI1, DHCR24, DHX33, DNAJA1, DUSP4, EBNA1BP2, EGR1, EGR2, EIF2S1, EIF4G1, EIF4G2, EIF5B,
ENO1, EPOP, EPRS1, ETF1, FARSA, FASN, FKBP1A, FKBP4, FLT1, FOSL1, FURIN, G3BP1, GARS1, GFOD1, GNL3, GPATCH4, GTPBP4, GZMB, HEATR1, HIVEP3, HK2, HNRNPAB, HNRNPF, HSP90AA1, HSP90AB1,
HSP90AB2P, HSP90B1, HSPA4, HSPA8, HSPA9, HSPD1, HSPH1, HUWE1, HYOU1, IARS1, ICOS, IER3, IGF2, IL10, IL12RB2, IL1R1, IL2, IL2RA, ILF2, IPO4, IPO5, IPO7, IRF4, IRF8, KARS1,
KIF3B, KPNB1, LARP1, LARP4, LDHA, LIF, LMAN1, LMNB2, LTA, MANF, MARS1, MAT2A, MRTO4, MTHFD1L, MTHFD2, MYC, MYOF, NAA50, NACC1, NAMPT, NARS1, NAT10, NDFIP2, NFE2L1, NIP7,
NME1, NME2, NOL10, NOL7, NOLC1, NOP16, NOP2, NOP56, NOP58, NPM1, NPM1P27, NUCLEOLIN, NUP188, NUP58, NUP62, ODC1, PA2G4, PAICS, PDCD11, PDIA3, PDIA6, PEA15, PES1, PFAS, PFDN2,
PFKP, PGAM1, PHB1, PHLDA1, PIM3, PIP5K1A, PKM, PLAGL2, PNP, POLR1A, POLR1G, PPA1, PPIA, PPP1CC, PPRC1, PRDX1, PSMA5, PSMC2, PSMC4, PSMD1, PSMD11, PSMD12, PSMD14, PSMD7, PSME3,
PTBP1, PTMA, PTPN11, PUM3, PUS7, RAN, RBPJ, RIOK1, RP11-134F2.8, RP11-603J24.9, RPF2, RPL7L1, RRP1B, SCD, SDC4, SEH1L, SELENOI, SEMA7A, SERBP1, SET, SLC1A5, SLC25A22, SLC29A1, SLC35F2, SLC38A5,
SLC39A14, SLC3A2, SLC43A3, SLC6A9, SLC7A1, SLC7A5, SRF, SRM, SRPRB, SSRP1, STARD7, STIP1, STRIP2, SYNCRIP, TARS1, TCP1, TFRC, TIMM13, TIMM23, TMEM97, TNF, TNFRSF4, TNFSF14, TNPO2, TOMM34,
TOMM40, TOP1, TPI1, TSLIG3A, TUBA1B, TUBA1C, TUBB, TUBB4B, TXNRD1, URB2, UTP14A, UTP4, VARS1, VCP, VDAC1, VDR, WARS1, WDR3, WDR36, XPOT, YBX1, YBX1P1, YWHAE, YWHAG, YWHAQ

Study: GSE87254
